Organism: Homo sapiens
Source: Enrichr library LINCS L1000 Chem Pert Consensus Sigs
Set type: genes differentially expressed after treatment with a drug or compound
Resource: https://maayanlab.cloud/sigcom-lincs/#/Download

Up-regulated or higher (244):
ANKRD11, PLXNA2, SERPINF1, NOC2L, LAMP5, SPATS2L, DKC1, KIF5B, STUB1, FN1, SLC20A1, PEG10, PDGFC, DPP4, IL1RAP, HNRNPA1, CADM1, SRPK2, CANT1, FBN2, TACC2, SEMA3C, GNG10, HMG20B, PPP1R14B,
FBXW12, ZSCAN18, RPL10, HSPA6, CEACAM1, TENM4, PUM3, SVIL, MAPK8IP3, REV1, FGL2, TCN1, HSPA1A, PPP1R1A, IDH3A, IFRD2, MAGEA1, THAP11, ANPEP, TRIO, FARP1, COA3, CA12, MAEA, ADGRL2,
UBE2S, CELF2, CDC20, KDM5D, RPS4Y1, SLC75A1, SNRNP70, SFRP4, DLC1, ABCA1, RBM34, NKTR, PTGER3, PCNA, KANK1, POLE2, CXCL13, LGR4, HLA-DPB1, BCAT2, GRWD1, LRIG1, DYNC1H1, BHMT2, RAB2A,
NCAPD3, PRP4K, TSEN34, POLR3G, IGHMBP2, PPP4R1, HOXC10, MN1, DGCR2, PCBP4, TYMS, XAF1, HIP1R, C2CD5, MMP2, WSB1, PRUNE2, MICU2, MAF, BOP1, CAPN3, SUPV3L1, MMP9, MICAL1, RUFY3,
LGALS3BP, PCP4, GRIA2, PRKCZ, IGSF3, NBPF10, MAGEA3, NPY1R, PRKDC, PWP1, SLC24A3, KIN, FKBP11, NISCH, MGAT2, MCM3, NOL11, PNN, EDRF1, EIF6, MEST, EOGT, CHST2, QPCT, PAXIP1,
ELP1, IGF1, STAB1, LAG3, AEBP1, TOMM40, BICD2, TXNDC9, PTPRE, HOXB6, ARPP19, ANKRD10, VWA1, AHNAK2, TLE1, UCKL1, EWSR1, CEP170, WASL, AMPD2, ANGPTL4, MAGEA6, SMCHD1, LAPTM4B, COL16A1,
ZNF512B, SLC26A2, YME1L1, MAN2C1, MCM5, SERPING1, TGM2, GAPDH, REV3L, TRIM9, SERPINA1, CALCA, SLC29A1, C1QA, GTSE1, AKAP9, SLIT2, DBN1, RGS12, TRAPPC8, CDK2, SMTN, TMEM158, MCM7, PFKP,
CHD1L, TBCB, EIF1AY, NEFH, RNF128, SETBP1, PDZRN3, TRRAP, DDX39A, EIF3B, IGFBP5, MATN2, CXCL14, GNAL, ODC1, INHBA, CNPY3, NOTCH1, TACC3, NXN, BCHE, POSTN, SRPX, GOLM1, ZNF586,
HLA-DPA1, IKZF1, GSTA4, CDC45, GNA11, FGB, HSPG2, NRCAM, RANBP1, NOTCH2NLA, LUC7L3, MRPL15, MAGEA12, BRD4, CCND2, MBOAT7, TIMM13, SACS, NOTCH2, ABCC10, TMEM176B, BST2, CAPN2, TGFB3, KLK11,
CD14, KIF13B, TMEM131, PGGHG, TARDBP, TNC, CNN3, SIK3, MEIS2, MCM6, SOBP, ADAMTS3, UTP18, MGP, MPPED2, RBPMS, FNDC3B, MRGBP, TENM1

Down-regulated or lower (246):
STK38L, TMEM184C, GTPBP8, HACD3, S100A8, SCD, SLC38A2, KLF4, OLR1, CD36, TSC22D2, TNFAIP8, TCEAL9, MLF1, LARP6, LCN2, SELENBP1, CITED2, ABLIM1, BIRC3, PLA2G2A, CXCL8, ANXA3, DRC9, CARHSP1,
TBC1D15, SORBS2, PIP4K2C, SLC7A7, SRC, MSMO1, F2RL1, GALNT12, FABP4, PLAAT3, ADA2, BTN3A3, GM2A, TBX2, EREG, DKK1, BASP1, FGF2, PCK2, LAMP3, DAB2, LTB, PI3, GSTP1, PSAP,
TSC22D3, ELF1, R3HDM2, HBD, SLC22A4, ALCAM, RNASET2, RASSF2, CRIP1, LCP1, S100A7, PLPP3, ACTA2, TAGLN2, ARHGEF3, PPP1R3C, NUDT4, UST, GAL, CARMIL1, PODXL, GADD45B, RGCC, FAM171A1, TFPI,
MICB, CTSS, FBP1, DDIT4, EFHD1, IFITM1, FOSB, MRPS16, RAB11FIP1, ARNT2, IFI30, PLPBP, CASP10, MED6, PHLDA1, EEF1AKMT3, IL2RG, GLUL, IQCK, CNN2, JOSD1, PEA15, NUDT9, SH3BGR, AREG,
IFNGR1, SLC29A3, RNASE6, NEDD9, HBB, ADIRF, NEBL, EZR, ALDH5A1, PSAT1, HMOX1, MYO1B, CYBRD1, TNFAIP2, BNIP3L, TUFT1, PRPF4, GPX4, RIPK2, TFDP2, QDPR, FTO, SIK1, B4GALT4, CHMP5,
PIGP, UFM1, BHLHE41, MAB21L2, SERINC3, CEMIP, CLCN3, ASS1, CLU, GALNT6, DHRS7, SAT1, SPCS3, GRAMD2B, CSTA, ADD3, DKK3, COX4I1, MMP3, ACE2, SPINK2, SLC17A5, MGST3, SLC1A1, NMRK1,
CA2, PLAC8, PLEK, SPRR3, PDP1, SAR1A, PLEK2, TMSB15A, TCIM, SSPN, SLC2A10, BLVRB, SURF1, GRN, GCHFR, RHOF, RASGRP1, STOM, CDKN1A, RARRES1, BIK, DHRS3, AVPI1, PDIA3, MT1F,
RPS6KA2, ATRAID, ATP2B1, BDH2, SGK1, RCAN1, ABHD4, CXADR, RNASE1, GLIPR1, GOLT1B, TMOD3, ANXA1, SLC7A11, CDC42, PDE4B, TFRC, GAP43, PTGES, BEX3, TSPAN31, UCHL1, KRT81, MARCKS, SLC17A3,
FOLR1, METRN, LGALS3, MAP1LC3B, TNFAIP3, FSCN1, MAP7, KYNU, LY75, SELL, FAIM, CSGALNACT1, DAXX, DNAJC6, GDF15, STC2, SEL1L3, SERPINB5, MKNK2, IL15, TMT1A, CLDND1, PAK1, TACC1, GPRC5A,
RETREG1, S100P, CD99, MDFIC, ADAT1, PAMR1, CRABP1, SERPINB9, TMBIM6, RAP1B, ATF3, FTH1, YPEL5, EPAS1, PCSK6, PTX3, CD27, CYP4B1, CD52, CD83, SAV1

Gene list: Rebamipide
